Gene list: LJP005 PC3 24H-torin-2-1.11
Species: Homo sapiens
Database: Enrichr library LINCS L1000 Chem Pert
Set type: genes differentially expressed after treatment with a drug or compound
Resource: https://clue.io/

Up-regulated or higher (113):
KYNU, LAMB2, ERBB2, CYP4B1, ABCG1, SLC35E2B, ITPR3, CD55, MMP7, SLC25A6, MAF, TFPI, PPL, GSN, LAMB3, PTGS2, RSRP1, NPIPA1, CDKN1B, SNHG32, EPAS1, PIK3IP1, GPNMB, MCOLN1, RNASE1,
MVP, HPGD, SQSTM1, BHLHE41, LMO3, TM4SF1, ASAH1, TSPAN31, ME3, ROBO1, SPATA20, DHRS3, MAGED2, CHI3L1, RBKS, SORBS2, HGSNAT, ZNF292, AMIGO2, TIMP3, ARID5B, CSGALNACT1, CHGB, ABCC1, ATP9A,
DSP, PLXNA1, FOXO4, N4BP2L2, ST6GALNAC2, AMDHD2, BAG6, LCN2, EFNA1, PRSS8, SWAP70, NPTX2, THBS3, SELENOP, TXNIP, SEMA3C, CLIC5, ITFG1, SAT1, ZMYND8, QPCT, GULP1, EPCAM, PKD1P1, ANXA4,
MYO1D, VDAC1, LMOD1, MYL9, HSPG2, SPP1, PRUNE2, GAS6, CCNG2, HS3ST2, AOPEP, DLK1, CCN2, AVPI1, TPP1, LAMA3, MAFF, HBP1, CBLB, MTUS1, CTSA, NUPR1, SLC38A2, CDKN1C, CDIPT,
COLEC12, HOOK2, S100P, OSBPL10, STX1A, PRSS23, VAT1, IRS2, MFAP5, ITGAV, DOCK9, GLS, YPEL5

Down-regulated or lower (122):
AK4 ANP32E ASF1B ATAD2 BID BNIP3 BUB1 CA12 CA2 CCNA2 CCNE2 CD24 CDC20 CDC25A CDC6 CDK1 CDK2 CDKN3 CEP55 CHEK2 CKS1B CNN3 CSRP2 CYCS DBF4
DDIT4 DHFR DIO2 DLEU1 DLGAP5 DTL EBP ENO1 EREG EZH2 FAH FANCI FBXO5 FCN1 FEN1 FGFR3 GBP1 GINS1 GINS2 H4C3 HAT1 HMGCS1 HPRT1 HSPA14 KIF14
KIF18B KIF20A KIF23 KPNA2 LAPTM4B LMNB1 LMNB2 LTF MAD2L1 MCM10 MCM2 MCM3 MCM4 MCM5 MCM6 MELK MKI67 MLLT11 MYBL2 MYCBP NCAPG NCAPH NEIL3 NEK2 NUDT1
NXT1 PAICS PARP1 PBK PCNA PLOD2 POLA2 PRC1 PRIM1 PRKCB PTGER4 RAD51 RFC2 RFC3 RFC4 RPA3 RRM2 S100A10 S100A7 SACS SFN SHCBP1 SIVA1 SKA1 SKP2
SLC16A3 SLC27A2 SMC2 SPC25 SUB1 SUV39H1 TACC3 TDO2 TFDP1 TK1 TMEM47 TMPO TOP2A TRIP13 TUBG1 TYMS UBE2C UBE2S UCHL1 USP1 VCAN VRK1
